# glycocholic acid-2454

Organism: Homo sapiens
Source: Harmonizome dataset CMAP Signatures of Differentially Expressed Genes for Small Molecules
Set type: small molecule perturbation
Association: gene-small molecule associations by differential expression of gene following small molecule perturbation
Measurement: gene expression by microarray

Increased expression (99):
TRIM23 BEGAIN DEAF1 APBB1IP TPM3 SPPL2B SIGLEC8 INCENP PDE4C ITIH2 OR2F1 PNPLA3 RUNX1T1 SYT5 SLC17A2 RNF6 NEBL PLA2G3 TBX5 COL4A1 ADCY9 IGFBP4 PTGDS BAIAP2 SLC22A5
PARP12 ZNF75D SYCP2 PLEKHF1 NRF1 BCAP29 ECE1 IKZF1 AQP4 GABARAPL1 STS PDIA2 MAOA NUP188 SAMD4A CDC14A HNRNPM CTRL ST8SIA4 SNX13 LAMB3 CDH10 EIF1 SLC66A1 FAM131A
FCMR ADAMTS9 SMAD5 MAPKAPK2 SFTPC NFYA TFF2 METTL16 KDM4B ZER1 FGF12 ARHGAP32 PTGS1 VAV2 TRD FAM182B CFLAR ZNF492 CCDC85B NSD2 ARMCX4 FASLG BTRC ANGPTL2 TEC
RPS28 ROCK2 CTSE MAPK14 NPC1 ZNF507 CD59 ZNF235 AGGF1 POU2F2 SYT2 COL18A1 GNAQ UCN CCR2 TMEM140 GVINP1 ZMIZ2 CREBZF NOTCH2 SOCS1 ANK1 KCNJ5 CATSPERZ

Decreased expression (99):
ACP3 ADTRP ANXA2P2 ARHGEF1 ATP7B BRAF BTF3P12 C22orf46P CA11 CBX7 CD79A CD82 CDK3 CDKL3 CDR2L CENPT CHML CLCF1 COL9A2 CRADD DOK3 EFNA3 EPHA4 EXOSC1 FCGR1A
FGF23 GIPC1 GJA8 H2AC14 H2AC8 HAAO HAMP HDAC7 HNRNPA3P1 HOXA5 HOXC8 IGLL3P IGSF6 IL18 IL24 INF2 KCNMB1 KLHL21 KLHL28 LIMD2 LNPEP LOC257152 LRP3 LY6D LZTS3
MAPK10 MRAS MRPL52 MYBPH NCALD NCKAP1L NINJ2 NIPAL2 NPFFR1 NXPH4 OCEL1 OLAH OLR1 P4HA2 PADI1 PADI2 PDGFD PER3 PGGHG PLEKHA1 PPM1E PRSS12 QPCTL QSER1 RAB3IL1
RHOB SLC68A1 SMYD5 SPIN1 TIMM22 TMA16 TMEM209 TMOD3 TRAIP TRANK1 TRPV1 UAP1L1 UBTD1 VEGFC VNN1 YPEL1 ZCWPW1 ZNF10 ZNF155 ZNF493 ZNF506 ZNF528 ZNF552 ZNF747
